Pam3Csk4-Stimulated Bmdms Dopamine Da GSE133316 1
Mus musculus, Enrichr library RNAseq Automatic GEO Signatures Mouse

Study: GSE133316
Set type: genes differentially expressed between conditions of a GEO RNA-seq study

Up-regulated or higher (249):
Kitl, Hmga1, Nceh1, N4bp2l1, Zfp53, Prune1, Fbxo33, Sord, Gla, Cars1, Kctd9, Hp1bp3, Grap, Tmed1, Cetn2, Mmab, Hdac6, Mpv17, Eeig1, Tmem141, Dtd2, Zfp324, Zdhhc9, Gcdh, Prnp,
Mvd, Tmem242, Gstm4, Aldoc, Fasn, Lysmd1, Elovl6, Rnh1, Stk11ip, Rnf181, Ero1b, Tmem97, Slc72a1, Pir, Cpne1, Map1lc3b, Slc38a2, Ebp, Plekhb2, Cdk5rap3, Btg1, Scd2, Timm29, Stradb, Hmgb3,
Mmp8, Dynll2, Ttc9c, Acsl3, Msmo1, Ift46, Fcgr4, Pmvk, Hk3, Spr, Cxcl5, Mfsd11, Pdp2, Pkm, Fdps, Mfsd12, Abhd8, Hsd17b7, Shmt2, Ip6k1, Tuba1a, Chek2, GM43738, Gins2, Zfyve21,
Pithd1, Commd6, Nars1, Foxo4, Ormdl2, Cd99l2, Lipa, Tmem140, Lpxn, Insig1, Cd200r4, Rdh11, Gabarapl1, Cnpy4, Adipor2, Kctd21, Asns, Cyp51, Slc25a51, Lrp12, Cep192, St6galnac6, Cep89, Idh1, Crat,
Dyrk1b, Rab9, Hmgcs1, Tlr4, Pf4, Abcd4, Cdk2ap2, Mid1ip1, Ogg1, Idnk, Fam110a, Idi1, Saraf, B4gat1, H2-Q4, Ly6a, Aacs, Trem2, Polr3k, Unc119b, Dusp28, Tuft1, Ddit4l, Ripk3, Dhcr7,
Slc35e4, Mtfr2, Erg28, Nlgn2, H2-T11-ps, Emp1, Oat, Usp20, Asl, Trappc1, Nxpe5, Srebf1, Tmem18, Tmem14c, Arl6ip1, Fcrl1, Polr2a, Nanos1, Stc1, Mtmr11, Psph, Tmem254, Mvk, Tmem41b, Abhd4,
Acss2, Taf5, Mgme1, Sc5d, Wdr45, Pcyt1a, Cep20, Tuba1c, Clec10a, Emb, Sumf2, Echdc1, Pxmp4, Abcb10, Praf2, Cyb5b, Lbr, Mindy1, Ldlr, Gm14519, Abcb8, Sec23b, Arf2, Osbpl9, Scarb1,
Slc25a1, Gas2l3, Otud7b, Acat2, Pcyox1, Aldh9a1, Pcyt2, Fdft1, Dap, Parp3, Spata24, Mepce, Rfc2, Pml, Amacr, Ugdh, Slc29a3, Ccdc163, Ankrd9, Mthfd2, Dhcr24, Nudt2, Dusp23, Dcaf11, Cby1,
Mtfr1, Aldh4a1, Tubgcp4, Got1, Fads1, Nup62, Rpa1, Slc25a20, Agfg2, Gm20056, Vsir, Raet1d, Fech, Pank3, Sqle, Chpt1, Pnpla2, Arl2bp, Dnpep, Smpd1, Slc66a3, Atg12, Cd164, Ifit1bl1, Pradc1,
Lss, Nkiras2, Nsdhl, Hmgcr, Smcr8, Tef, Gm19253, Rbm15, Dele1, Tmem192, Stard8, Borcs6, Zfp280b, Pgap6, Tubb4b, Dpagt1, Slc68a1, Sft2d2, S100a10, Bcl9, Stard4, Mindy2, Chp1, Smim7

Down-regulated or lower (250):
2310034G01Rik, A630001G21Rik, Abtb2, Abtb3, Actn1, Acvr1b, Acvr2a, Adcy2, Adgrf1, Agap1, Ago3, Agrn, Agtpbp1, Aif1, Ankrd11, Antxr1, Anxa3, Apba2, Aph1b, Arap3, Arhgap24, Arhgef1, Arhgef37, Atp2b4, AW554918,
B3gnt7, Bambi-ps1, Bcl2, Bmerb1, Bop1, Cacna1b, Cacna1c, Cald1, Camk1d, Camta2, Capns2, Ccbe1, Cd274, Cd2ap, Cd55, Cdh11, Cdk8, Cemip, Ch25h, Chst11, Cmklr1, Cnksr2, Col18a1, Cotl1, Cracdl,
Creb5, Cspg4, Ctsc, Cwc27, Cx3cr1, Cyfip2, Dach1, Dcakd, Dennd2b, Dennd4b, Dgat2, Dgkg, Dhx38, Disc1, Dner, Dock5, Dpep3, Draxin, Dst, Dtx4, Dusp2, Eea1, Efhd2, Egr1, Ell2,
Enah, Epha4, Ereg, Ext1, F11r, F3, Fam219a, Fbn1, Fcgr2b, Fgr, Fndc9, Foxp4, Frmd4a, Fst, Gab1, Gadd45a, Gbgt1, Gm13081, Gm16867, GM21962, Gm7332, Gpr18, Gpr84, Grhl1, Grk3,
Gsap, Gse1, Hck, Heatr6, Heg1, Hnrnpdl, Hp, Ifitm7, Igf2bp1, Igfbp5, Il1rap, Ism1, Itga5, Itga9, Itgal, Itgax, Itgb3, Jarid2, Kalrn, Kcna3, Kctd12, Kmt5a, Lmo4, Lox, Lpcat2,
Lrch1, Lrrk2, Ltbp2, Luzp1, Macf1, Maml3, Map3k5, Map4k3, Marchf1, Marco, Marveld1, Mast4, Mdfic, Mertk, Mical2, Mmp14, Mmp25, Mmp9, Mvb12b, Myo10, Myo1b, Myo1d, Myo7a, Myrf, Nckap1l,
Nckap5l, Nhs, Nin, Nmt1, Nr1h3, Nr4a1, Nucleolin, Olr1, Pabpc4, Pde10a, Pde3a, Peg10, Penk, Phf12, Piezo1, Pilrb1, Pkp1, Plekhg1, Plpp1, Plxna4, Polr1a, Pou2f2, Ppm1h, Ppm1n, Ppp1r9a,
Ppp3cc, Psd, Ptk2b, Ptp4a3, Ptpn12, Ptprc, Rab11fip1, Rab11fip4, Rab32, Ralgapa2, Rbms3, Rbpms, Rhbdf1, Ripor2, Rnd1, Robo2, Rrp12, Rtl8b, Scn1b, Secisbp2l, Sema4c, Sema7a, Sfpq, Sfxn1, Sh3bp1,
Sh3pxd2a, Shroom4, Slc13a3, Slc1a2, Slc29a1, Slc39a14, Slc7a2, Slc9b2, Slf2, Slx4ip, Smad1, Smc6, Sntb1, Sntb2, Snx18, Sorbs3, Sorl1, Spata13, Stambpl1, Stk10, Susd2, Tbpl1, Tead1, Tet3, Tgfb1,
Tln2, Tlnrd1, Tm6sf1, Tmc3, Tmem132e, Tmem268, Tnip1, Top1, Traf5, Tram2, Trpm2, Trub1, Ubash3b, Vash1, Vav1, Vegfc, Vgf, Wfdc17, Wfdc21, Zcchc7, Zdhhc2, Zfhx3, Zfp558, Zfp811, Zfp984
